# UNC13A

Organism: Homo sapiens
Source: CM4AI KOLF21J CRISPRi Gene Perturbation Atlas, Harmonizome

Up-regulated genes (215):
CSDC2 C11orf87 MSL3 DPF3 LY6G6F MAP7D1 UBQLNL ASB9 PCDHGB4 PNMA8B UPRT STRC MAFG STARD13 SLC25A46 NLRP14 WDR87 KLK12 ITGA8 EHF GSTM5 LOXHD1 MB COPZ2 MOS
REEP3 SGCA VWA7 GUCA1C DPEP1 BARX1 OSCP1 CTNNB1 NPIPA3 PTPN22 OR5H2 SCARA3 LRRC73 LANCL3 PRSS36 DOCK10 KCNH8 NPIPA8 GPR50 PARVG GHRH SELENOT GC MYO3A R3HDML
CRYBB3 MUC13 MARCOL HELB SLC7A9 TBC1D26 MAP1LC3C TREML1 LRRC3C SULT1A1 KCND2 C20orf202 MSX1 MYADML2 CD3E ZC3H12D ANKS4B STPG1 SLC12A3 MSH3 OTOS DAW1 SH3TC1 HTD2 MRPL44
INSYN1 LCN12 URAD SPATS1 KY FGF17 PTTG2 CRYGN NTN3 BHMT2 AHSA1 TMED9 NIP7 ZNF254 COL7A1 PADI6 MAPK6 CRTAM RPL27 CLSTN2 ZNF492 IL36G FRG2C PTGER1 CHRD
ARL14EPL NCF2 TMEM132C KLHL35 PRB4 INHBC FHL1 CALML6 IL2RB OR8D4 TCAF1 OR2T8 CCDC83 SERPINB8 DRD5 ZP1 ZC3H11B ADIRF EDAR LST1 RAC2 GUCY2D BCL2A1 CCDC170 IGFL3
SLC25A34 PGAM4 B4GALNT2 SULT2A1 BCL11A ARL11 SLC28A3 COL6A5 FOXN4 RRAD C18orf63 SLC6A15 ACTRT1 TCP1 CLEC14A CXorf58 SP5 TAS2R13 OR56A4 KLLN MEIS2 PRDM16 ZNF470 SIGLEC7 IDI2
TMEM230 HMGCS2 DYRK4 LY6S HTR6 CFAP206 OOEP PRRT4 RNF113B RGS11 RPL38 TMPRSS11F P2RX6 SNX9 SIRPB2 GRM6 F2 C10orf67 SMIM34 AGAP2 PRR20G GSTA3 TCEA3 ULBP3 MAGEA9B
ATIC LPAR5 SNTN SLC25A41 YTHDF2 IFNL4 KLHL38 GJB2 TUBB8 CFAP144 SLC38A3 ZNF705D OR52N2 P2RY2 TTI2 GOLGA6B SPINK6 UFSP2 NEUROG3 LRRC43 DEFA5 CD68 ANXA10 CAPN8 PDE4D
MTTP FXYD4 PNN PLA2G12B TDRD7 NTSR2 IL5 C2orf66 DIPK2B SEZ6L HBB GNGT2 PDIA2 MICAL2 ULBP1
